CPC014 MCF7 24H-BRD-K34387287-10.0
Homo sapiens, Enrichr library LINCS L1000 Chem Pert

Set type: genes differentially expressed after treatment with a drug or compound
Resource: https://clue.io/

Up-regulated or higher (133):
ADH5, ALG6, ALPG, ANK1, APBA1, ARIH1, ATP6V0E1, ATP6V1C1, CALU, CAPRIN1, CCDC30, CCKAR, CCL17, CCND2, CDC14A, CDH3, CEP68, CFAP68, CLCNKB, CLIP1, CLU, CMAS, COPS7B, COPS8, COPZ1,
CYP2E1, CYP51A1, DKFZP434A062, DLEC1, DNMT1, DTNA, DTX2, EFCAB14, ENSA, FAM149B1, FAM53B, GABPB1, GALR2, GNA11, H2BC8, HAVCR1, HDC, HTR5A, HUNK, HUS1, ICOS, ID3, ID4, IDH1, IDH3A,
IFNA14, IFT74, IL12A, IL16, IL25, INF2, IQCK, IREB2, IRF1, ISL1, ITGA2, ITGBL1, JMJD7, KAT8, KIAA0509, KIAA0513, KLK13, KNG1, KRIT1, LDLRAP1, LOC100499177, LOX, MAP2K2, MAP4K5, MEAK7,
MEIS3P1, MIA2, MT1G, MTHFD2, MTMR7, MVB12B, MYCBP2, NALF1, NBR1, NCR3, NEMP1, NOS2, NOX4, NPEPL1, NPHS1, NPHS2, NPR1, NPRL3, NR0B2, NR3C1, NUDT18, OASL, OGFOD1, P2RY14, P2RY2,
PBX1, PDS5A, PIGF, PLPP3, PMEPA1, PPIA, PPP1R14B, PPP3R1, PPP6R1, PRKG1, PSORS1C2, PWP1, PYCR3, RBCK1, REEP4, RPA1, RPA2, RREB1, SOS2, SPAG16, SRCAP, SYNRG, TAOK1, TBC1D1, TBX10,
TDRD3, TM4SF1, XPNPEP2, YIPF1, ZNF787, ZNF821, ZNHIT3, ZWINT

Down-regulated or lower (57):
ACO2 ACSBG1 AKR1C1 ALDH6A1 AMT APEH APOC4 AQP1 ARHGAP35 ARL4C ARRB2 ASGR2 ASIC2 ASMT ATP2A3 ATPAF2 AURKA BLK BLNK BLOC1S1 BRCA2 BTC C8A CALM1 CAPNS1
CAPRIN1 CASP10 CCL18 CDK13 CENPS CHI3L1 CIB2 CIRSR CNOT4 CRYGC DAXX DHRS2 DKC1 DOK4 DSP EEF1D ELK4 ESS2 GGTLC2 GRTP1 GUCY1A2 HCG4 HESX1 HPRT1 IFNA2
LAGE3 MAP4K4 OXA1L PPIL2 PPP1R13B RAB27A SLC22A1
